Organism: Homo sapiens
Source: Enrichr library LINCS L1000 Chem Pert
Set type: genes differentially expressed after treatment with a drug or compound
Resource: https://clue.io/

Up-regulated or higher (43):
- ANXA4 (annexin A4)
- FAS (Fas cell surface death receptor)
- DMD (dystrophin)
- ABCC3 (ATP binding cassette subfamily C member 3)
- NEFH (neurofilament heavy chain)
- CCL2 (C-C motif chemokine ligand 2)
- THBS1 (thrombospondin 1)
- SOX4 (SRY-box transcription factor 4)
- MICAL2 (microtubule associated monooxygenase, calponin and LIM domain containing 2)
- TNFAIP2 (TNF alpha induced protein 2)
- GBP2 (guanylate binding protein 2)
- DKK1 (dickkopf Wnt signaling pathway inhibitor 1)
- CHI3L2 (chitinase 3 like 2)
- RELB (RELB proto-oncogene, NF-kB subunit)
- SOX9 (SRY-box transcription factor 9)
- GPR183 (G protein-coupled receptor 183)
- TIMP1 (TIMP metallopeptidase inhibitor 1)
- SLC5A6 (solute carrier family 5 member 6)
- LMNA (lamin A/C)
- TSPO (translocator protein)
- FST (follistatin)
- PSMB8 (proteasome 20S subunit beta 8)
- TSPAN8 (tetraspanin 8)
- EMP1 (epithelial membrane protein 1)
- NDP (norrin cystine knot growth factor NDP)
- RCBTB2 (RCC1 and BTB domain containing protein 2)
- S100A7 (S100 calcium binding protein A7)
- TMPRSS3 (transmembrane serine protease 3)
- MAFF (MAF bZIP transcription factor F)
- BHLHE40 (basic helix-loop-helix family member e40)
- CYTH1 (cytohesin 1)
- SDC4 (syndecan 4)
- MYBPC1 (myosin binding protein C1)
- DAPK1 (death associated protein kinase 1)
- SNAP25 (synaptosome associated protein 25)
- EGR2 (early growth response 2)
- NFKBIA (NFKB inhibitor alpha)
- DSE (dermatan sulfate epimerase)
- APOBEC3G (apolipoprotein B mRNA editing enzyme catalytic subunit 3G)
- RAMP1 (receptor activity modifying protein 1)
- AMIGO2 (adhesion molecule with Ig like domain 2)
- ADO (2-aminoethanethiol dioxygenase)
- SLC67A1 (solute carrier family 67 member 1)

Down-regulated or lower (43):
- GSTA1 (glutathione S-transferase alpha 1)
- COL15A1 (collagen type XV alpha 1 chain)
- CCNE2 (cyclin E2)
- MAN1A1 (mannosidase alpha class 1A member 1)
- GPM6B (glycoprotein M6B)
- CLGN (calmegin)
- MSX1 (msh homeobox 1)
- RETREG1 (reticulophagy regulator 1)
- PFN2 (profilin 2)
- MALL (mal, T cell differentiation protein like)
- ADH1B (alcohol dehydrogenase 1B (class I), beta polypeptide)
- NETO2 (neuropilin and tolloid like 2)
- GNAS (GNAS complex locus)
- PRDX2 (peroxiredoxin 2)
- CPE (carboxypeptidase E)
- AQP3 (aquaporin 3 (Gill blood group))
- A2M (alpha-2-macroglobulin)
- MAGEA3 (MAGE family member A3)
- NMU (neuromedin U)
- AKR1C3 (aldo-keto reductase family 1 member C3)
- IGF1 (insulin like growth factor 1)
- IGFBP2 (insulin like growth factor binding protein 2)
- MAGEA12 (MAGE family member A12)
- CEACAM6 (CEA cell adhesion molecule 6)
- TSPAN13 (tetraspanin 13)
- CEACAM5 (CEA cell adhesion molecule 5)
- IGHD (immunoglobulin heavy constant delta)
- AKR1C2 (aldo-keto reductase family 1 member C2)
- CASP10 (caspase 10)
- CRABP2 (cellular retinoic acid binding protein 2)
- FABP4 (fatty acid binding protein 4)
- PRKAR2B (protein kinase cAMP-dependent type II regulatory subunit beta)
- IGFBP5 (insulin like growth factor binding protein 5)
- MAGEA6 (MAGE family member A6)
- CHN1 (chimerin 1)
- PARP2 (poly(ADP-ribose) polymerase 2)
- UCP2 (uncoupling protein 2)
- COL6A1 (collagen type VI alpha 1 chain)
- JCHAIN (joining chain of multimeric IgA and IgM)
- TSC22D2 (TSC22 domain family member 2)
- MT1X (metallothionein 1X)
- PRKACB (protein kinase cAMP-activated catalytic subunit beta)
- STAT1 (signal transducer and activator of transcription 1)

Gene set: LJP005 SKBR3 24H-GSK-690693-3.33
